Organism: Homo sapiens
Source: Harmonizome dataset LINCS L1000 CMAP Chemical Perturbation Consensus Signatures
Set type: small molecule perturbation
Association: gene-small molecule associations by differential expression of gene following small molecule perturbation
Measurement: gene expression by L1000 assay

Increased expression (291):
SRD5A3, SEMG1, PRR16, TEAD4, EGFL7, TMEM39B, TRA2B, RUSF1, ARSJ, KIAA0753, ACSL1, TNIP3, FBXL18, TMA16, CTPS1, PIGV, AGFG2, PDLIM7, SOCS3, SLC35E2B, SEMG2, SYK, VPS52, MAGIX, F12,
GRID2, DCAF8, ACTR3, UTP25, GFOD1, AGBL3, CLSPN, ZNF544, DDX19A, SUSD4, NTF3, PSMD5, TGFB1I1, ZFP69B, TFAP2A, CMKLR2, PCGF3, RGS4, PDZRN3, AGBL5, SLC30A4, ZMYM1, ZNF573, MEIS2, ITGA8,
G3BP2, CAVIN1, PAX4, MRM2, IFNGR2, HPS4, DUSP2, FAM135A, NUP42, UTF1, ZNF407, UMPS, RTL8A, BUB3, ZNF674, F10, FFAR2, DHODH, KCNH6, ZNF174, KRTAP9-9, TMEM177, COX7A1, ZNF214, ARL15,
ACAN, PPP2R3B, HRC, SLC8A1, GPR87, DHX16, PRR15L, ST8SIA3, CRYBA2, LRTM1, AIRIM, MYH4, ADGRA2, IFNA1, DDX17, SPATA31F2P, TBX5, CTAG2, UBE2I, CALCR, KRT32, DNMT3L, USP10, POLR3B, CACNG4,
SPO11, PLXNB2, CEP152, ENOSF1, TNFSF4, GHR, GMPS, ADGRL1, STXBP5L, PDE6C, ANAPC2, FOXI1, CCN5, DDX41, VENTXP1, SLC4A1AP, AFAP1, NOX3, MPPED2, KARS1, FGF3, TFR2, CCNE1, TNNT1, NSUN7,
SGCD, CSNK2B, ADAM12, CEL, PTGER2, GTF3C2, KLHL29, RHBDL1, GABRR1, DGCR8, HMGCS2, EGR1, SSPN, KRT14, KCNMA1, FAHD2A, ZNF780B, KCNH1, SMPX, MEST, RFNG, PDC, CRMP1, NUAK1, RARS2,
USH2A, GCM2, SDAD1, SLC4A10, VAC14, ST3GAL2, SMG1, ABCC8, MYBPC2, GRIK1, RFPL1, CYP2U1, SCN11A, MAP3K6, TNK1, ZNF81, PCDHB8, PAX9, OCM2, FUT1, FAM13C, HERC4, UBTF, WWP2, LSAMP,
CYP3A7, COQ9, KCNK3, KRT13, POU4F3, GLP2R, VPS50, KRT12, TNP2, SPICE1, MBNL1, MORC1, GREM1, TPRA1, TIMM8A, ARAF, SPG7, STARD5, UBQLN2, MME, ANO1, WDR7, B3GALT1, TRPS1, PTH2R,
CNKSR1, CDC42EP3, OLFML1, CCNA2, AZF1, CLCA3P, NUP62, AMMECR1, GNRH2, IRAK3, FGF4, ZBED5, MAP3K7CL, AQP9, P2RY1, ADD2, RCAN2, USP27X, SBNO2, CACNA1S, VTN, THBS1, INSL6, SAGE1, NDOR1,
ASCL2, CLCC1, IL12B, PIP, BSPRY, FGF20, CCL7, YIPF4, ARFIP1, SUPT7L, MYLK, MMP20, HTN1, UQCRB, ENG, USP53, TLL1, ADGRV1, TRPC5, GLRA3, SNHG3, EFCC1, CTBS, TIA1, IFNA5,
DNAJC17, CACNA1D, ZMYM4, GPR176, GRIN2A, TRDN, MAT2A, CUTA, STATH, NLGN4Y, NPRL3, SYCE1L, TPH1, BAIAP2L2, SBSPON, LECT2, LIG3, WDR46, PODNL1, C17orf75, EDC4, KRT35, CFAP68, RTN2, UNG,
TRIM45, CALB1, SLITRK3, RUFY1, TTI1, TSSK1B, HS3ST3B1, COL3A1, CPT2, ZNF223, C1orf216, CHRM3, SH2D4A, GABRA3, COL6A3, PPP1R3A

Decreased expression (217):
IDE, ST3GAL5, CCP110, PIN1, KIF1B, WDR48, ANKHD1, CTSH, ABCG4, GAS7, MAP3K1, SPP1, VAMP7, USP14, DNAJC10, MELK, RAB3GAP2, PRNP, DLAT, UTRN, DNAJC1, UBE2V1, RAB20, PDK3, TUBB6,
CHKA, TPPP, PTPRN2, CHD7, ALX1, NEDD8, HSP90AA1, APOE, SYT11, STK24, MAP2K5, UCHL5, DTX4, GMCL1, USP16, LRP8, MAP3K2, RALGAPB, S100B, RBM17, UBL3, RPS6KA3, PAX8, SPART, RELN,
PSTPIP1, PTPN12, PROSER1, PLIN4, CNPY4, CAPN3, GDE1, CRLF1, MYO10, CREM, ZFHX2, GSTA4, B3GNT2, DAPK1, SMPD3, PER1, IFT88, BAG1, ASXL1, POM121, MARCHF3, PHYHIP, MAN2A1, PAQR6, FAM171A1,
NOLC1, OSBPL9, CDKN2D, STOM, SSR2, THTPA, CDK2AP2, AP1S2, TCIRG1, LCE2B, CMKLR1, PMM1, CFAP70, GNAI3, PMP22, APOL2, HSPA14, MAPK14, EZR, AKAP13, ING1, STRN, ZNF552, ZCWPW1, PHTF1,
TNIK, EML4, ZDHHC11, DNAH7, FGD6, RPS6KB1, SH2D1A, BECN1, CSNK1G3, MORN1, PDE8A, ARAP2, TULP4, USPL1, SAT1, VPS13D, FOLR2, SDHAF3, UEVLD, MAG, GABPA, MCF2L, FLRT1, POLR2G, ELAVL1,
LRRC59, OMG, GPX3, CCL14, PRKX, RCN2, SLC39A6, GNA13, ATG2A, NPAS3, CPAP, SLC7A8, AP3B1, RPS6KA5, ACOT7, SULT4A1, ZNF426, PLTP, KPLCE, TEKT2, PMP2, PSMD14, DUSP10, RAB8B, RRAS2,
NDC1, BMAL1, RAB1A, BUD31, PLP1, KIF13B, OSBP, CDSN, NDUFV1, STUM, DYNC2H1, APH1A, TDRD3, DCP1A, LAPTM5, NMB, OSTM1, CRYL1, RPGR, CLCF1, SCP2, HSF2, DNAI1, C21orf91, IGSF1,
CTNNA1, GNS, ME2, LDHC, YES1, RO60, EVI2A, PARD6A, WHR1, EXOC2, CLCN6, EVL, TYR, PPP1R16B, SH3GL3, TP53TG5, CEP43, LARGE1, FOXJ1, SHLD2, CLDND1, SLCO2B1, ZNF556, SF3B4, LGALS8,
DDX27, APLNR, WDR55, GNB5, EPHA4, TMEM135, RSL24D1, RPS28, RNFT1, SPTLC2, CORO1A, ZNF432, PITPNM1, SPRING1, KIDINS220, RUVBL2, ACP5

Gene list: BRD-K58644442
